Gene set: BRD-A60414806_-666_A375_6.0_h_10.0_um
Species: Homo sapiens
Database: Harmonizome dataset LINCS L1000 CMAP Signatures of Differentially Expressed Genes for Small Molecules
Set type: small molecule perturbation
Association: gene-small molecule associations by differential expression of gene following small molecule perturbation
Measurement: gene expression by L1000 assay

Increased expression (60):
KLF6 SGK1 MT1F MYC SYBU SCGB1D2 KLK5 PKP2 GRAMD2B MFAP5 TXNIP SLC39A14 MAP7 RGS2 ID4 ACKR3 TMPRSS3 FHL2 PDGFA H2BC8 ESR1 TIMP3 CITED2 ST6GALNAC5 MT1G
ATF3 MT1HL1 AMOTL2 P3H2 1060P11.3 ADAMTS1 MAFF CTSV ADAMTS5 MT1H MT1E PRDX2 STC2 TUFT1 OXTR LOC100505650 MT1X H3-3B PDGFD RND3 ADRB2 ABAT IGFBP3 GADD45B PLK2
CCN1 ETS1 CCDC86 TACSTD2 CPM PROM1 CA2 ST14 SCGB2A1 JUN

Decreased expression (35):
- FXYD2 (FXYD domain containing ion transport regulator 2)
- CEACAM6 (CEA cell adhesion molecule 6)
- DHRS3 (dehydrogenase/reductase 3)
- BASP1 (brain abundant membrane attached signal protein 1)
- NME4 (NME/NM23 nucleoside diphosphate kinase 4)
- NTS (neurotensin)
- S100P (S100 calcium binding protein P)
- DDIT4 (DNA damage inducible transcript 4)
- LGALS3BP (galectin 3 binding protein)
- CD48 (CD48 molecule)
- PHLDA1 (pleckstrin homology like domain family A member 1)
- SRC (SRC proto-oncogene, non-receptor tyrosine kinase)
- ANPEP (alanyl aminopeptidase, membrane)
- S100A9 (S100 calcium binding protein A9)
- BAMBI (BMP and activin membrane bound inhibitor)
- NQO2 (N-ribosyldihydronicotinamide:quinone dehydrogenase 2)
- IGFBP4 (insulin like growth factor binding protein 4)
- TCN1 (transcobalamin 1)
- ERBB3 (erb-b2 receptor tyrosine kinase 3)
- RNF144A (ring finger protein 144A)
- CADPS2 (calcium dependent secretion activator 2)
- DUSP6 (dual specificity phosphatase 6)
- HSPA1A (heat shock protein family A (Hsp70) member 1A)
- AKR1C3 (aldo-keto reductase family 1 member C3)
- MARCKSL1 (MARCKS like 1)
- IER3 (immediate early response 3)
- CD24 (CD24 molecule)
- HES1 (hes family bHLH transcription factor 1)
- MIA (MIA SH3 domain containing)
- IDH1 (isocitrate dehydrogenase (NADP(+)) 1)
- CYP1B1 (cytochrome P450 family 1 subfamily B member 1)
- TSPAN8 (tetraspanin 8)
- NQO1 (NAD(P)H quinone dehydrogenase 1)
- TESC (tescalcin)
- MDK (midkine)
